# MYB KD HUMAN GSE49286 CREEDSID GENE 1842 UP

Organism: Homo sapiens
Source: ChEA3 benchmark signatures
Content: genes that go up after a single transcription factor is knocked out, knocked down or overexpressed (GEO study)

Genes (268):
ABCA1, ABCA3, ACP6, ACY1, ADH5, AGPAT4, AKR1C3, ALDOC, ANKRD37, ANKRD46, APEH, APRT, ARF3, ARHGAP22, ARK2C, ARL1, ATP9A, B9D1, BANF1, BCKDHA, BCL6, BLOC1S4, BOD1, BRK1, C5,
CA9, CALU, CBLB, CCDC92, CCNC, CCNG2, CD59, CD99L2, CDC50B, CDH1, CDK19, CEMIP2, CHFR, CHMP1B, CHMP2A, CHST7, CIRBP, CITED2, CMBL, COL6A1, CRK, CYB5D1, CYB5D2, CYRIB, DCAKD,
DDIT4, DDX10, DDX18, DDX41, DERL1, DNAAF11, DNAAF3, DNAJC12, DNTTIP1, DPYSL3, DYNLT3, E2F5, EPB41L4A-AS1, ERCC5, ESYT2, ETFRF1, FABP4, FAM217B, FAM32A, FASN, FBXL12, FBXL15, FCGR2A, FCGRT, FXR2,
FZD2, G3BP2, GAA, GABARAPL1, GALNT18, GATC, GBA1, GDF15, GLRX, GOLPH3L, GRAMD1A, GRWD1, GSDME, GSE1, GSTA4, GSTK1, GSTT1, H2AC18, H2AC19, H2AC20, H2AC25, H2AJ, H2BC21, H2BC4, H2BC6,
H3-3A, H3C11, H3P6, H4C8, HES2, HMGCS1, HOXB13, HPGD, HSD17B2, IAH1, IFRD2, IMMP2L, INO80B, INSIG1, IP6K2, ISOC1, ITPA, JARID2, KCNJ6, KCNK12, KCNMB4, KCTD10, KDM3A, KDM5B, KHDC1L,
KISS1R, KLC1, KLF9, KLHDC8B, KLHL24, KLHL35, KLHL9, LDLR, LDOC1, LPAR6, LPIN1, LRRC14, LRRC58, LYRM2, MAP3K5, MARF1, MBLAC2, MBTPS1, MCL1, MET, MEX3A, MIEF1, MILR1, MIMS2, MIR100HG,
MIR9-2HG, MLEC, MLLT11, MMP1, MOGS, MRPL45, MSMP, MTAP, MXD4, MYH15, MYO1D, NAT14, NDRG1, NEK6, NELL2, NIPSNAP1, NKIRAS1, NME3, NOG, NRBF2, NSMF, NUPR1, PCED1A, PDCD6, PFKFB4,
PGM1, PHF21A, PIH1D1, PIK3R2, PINK1, PIP4K2A, PLA2G7, PLPPR2, PNPLA6, POLR3GL, PPP3CB, PROCR, PRSS2, PSMG4, PTPMT1, PTPN1, PTPRH, PTRH1, PYGB, QTRT1, RAB17, RAB7A, RANBP10, RAVER2, RETSAT,
RGS4, RHOB, RNF115, RPL15, RPL34, RPRD1A, RPUSD3, RRP12, RTL8C, SAMD5, SBF1, SCD, SCRN1, SH3BGRL3, SH3PXD2A, SHC4, SIDT1, SIDT2, SLC33A2, SLC35D4, SMYD3, SNCA, SOX4, SRPRA, STAT2,
STX12, STXBP2, SUCLG2, TBXAS1, TCN1, TENM4, TFPI, TGIF2, THBS3, THOC5, THOC6, TMEM150A, TMEM230, TMEM42, TMEM45A, TMEM45B, TNIP1, TOMM20, TRIM44, TRIQK, TRMT112, TRUB2, TSPAN31, TTL, TXNIP,
TYSND1, UCA1, USE1, UTS2, VAMP4, VAMP7, VGLL4, VPS28, VPS51, WDR1, WDR13, WDR48, WDR6, WSB1, YPEL5, ZNF428, ZNHIT6, ZSWIM4
